Organism: Homo sapiens
Source: Enrichr library Diabetes Perturbations GEO 2022
Set type: genes differentially expressed in disease samples or models against controls
Resource: https://appyters.maayanlab.cloud/#/Gene_Expression_T2D_Signatures

Up-regulated or higher (188):
ACSF2, ACVR1C, ACY1, ADAM32, AHNAK, AMY2B, ANGPTL7, AOX1, AP1S2, ARHGAP28, ATF5, ATP2A2, CAMK1D, CAMKK1, CASP1, CCDC106, CCDC190, CD79A, CD83, CDA, CDH22, CDKN2B, CDX4, CEL, CELA2A,
CELA3B, CHP2, CIB3, CIMAP2, CITED1, CLEC12B, CLIC3, CLYBL, CNR1, COL3A1, COL6A3, COX6A2, CPB1, CPM, CRHR1, CRYL1, CSF1, CTRB1, CTRL, CTSC, CYTIP, DCLK3, DCT, DMBT1, DNAJC24,
DOK7, EEPD1, EMID1, ENPEP, ENPP3, EPHB6, ERICH6, ESYT1, F13A1, FAM151A, FBXO40, FFAR4, FMO1, FUT1, G6PC2, GAD1, GALNT4, GALNT9, GDF15, GFRA3, GLP1R, GNAI1, GP2, GPC6, GPR26,
GRK5, HADH, HCN1, HPSE, HR, HS6ST2, IKZF3, IL17D, ITGAD, ITGB8, ITK, JPH1, KCNF1, KCNJ12, KCNK13, KCNN4, KCTD8, KPNA2, KRT1, KRT80, LACTBL1, LGI1, LMO1, LRRC55, LSMEM1,
MAFA, MAOB, MATN2, MCOLN3, MEGF10, MEOX1, MGAM, MGST1, MNX1, MSLN, MSRB3, MXRA7, MYO3A, NANP, NEBL, NKAIN1, NNAT, NTRK1, OGDHL, OPN3, OSBPL10, OVOL2, PAH, PAX8, PCDH20,
PCDHA1, PCDHA4, PCP4, PDE1B, PDIA2, PDYN, PDZRN4, PLCZ1, PNLIP, PNLIPRP1, PNLIPRP2, PRDM1, PRKD1, PRSS53, RBP4, RD3, RHO, RNF150, RNF180, RNF182, RPS16, RTKN2, S100A6, S100Z, SACK1D,
SCNN1A, SCNN1G, SERTAD3, SH2D4B, SLC14A2, SLC17A4, SLC25A33, SLC28A2, SLC2A2, SLC30A8, SLC35F4, SLC5A1, SLITRK6, SNTG2, SPOCK2, SRBD1, SV2B, SYCN, SYT10, TAGAP, TDRD6, TEX26, TFRC, TGFBI, TH,
THBD, TMEM207, TMEM215, TMEM229B, TNFRSF9, TRNP1, TRPM5, UBASH3B, WDR86, WNT5B, ZBTB7C, ZG16, ZMYND10

Down-regulated or lower (202):
CDCA7L WDR72 PAPPA VSTM2A APOA1 RARB SMC2 CEP72 MYOF KCNJ6 RUNX3 CCDC74A CRHR2 PLCL1 FAM167A UGT1A1 HMMR CC2D2B MIS18BP1 FAT3 MAPK4 GPR21 CORIN FAM217A MMACHC
CAMK4 GAST CFAP77 AVPR1B DLGAP5 PDK4 TTR MAMLD1 TPH1 ADGRE5 RPL29 NPTX2 NRSN1 SERPINE1 KLHL13 CKAP2L CCDC88C FEV KIF20B ETV1 RAD51AP1 CCDC85A DNAH11 CCDC39 CFAP73
HSPB1 HES7 CCNB1 ERBB4 ACOT12 UGT1A9 PLN SLC6A17 ACE2 LDLRAD3 AGT GCG THBS1 RHOU KIF11 PDE1A PAPPA2 KLF2 ADGRG6 KLF4 E2F8 CLEC2D IQGAP2 TPX2 ALDH1A3
GABRE COL19A1 KCNMB4 CENPE LRRC8C RASGEF1B CAPS2 KLHL29 VGF CD55 KCNA4 KCNJ3 KRTAP17-1 NUP62CL KCNC2 SYN3 CARTPT FGF1 PLD1 SOX5 CNGB3 OAT ASPM EVI2A FMN1
CLDN2 KCNIP3 FAM111A ROS1 NCAPH SGCD PCDH8 CAPN11 ME3 NEUROG3 ANXA10 PHEX CFTR MME ITIH1 PABPN1L MYO15B TM4SF20 CFI SCN3A GDF3 ARL4D CENPF APOB PTPRZ1
EMP1 MRO NCAPG CSN2 GC LRRTM4 TOP2A SERPINA7 TRO DRC1 ZIC5 ITGB3 NUSAP1 DMD SLC37A2 ANLN CACNG4 CHGB THBS3 FRMPD4 FSTL5 VWDE F2R ECM2 PFKFB3
TTYH1 SOX6 PIK3C2G ASIC2 CALCRL ALAS2 HAP1 ANKRD31 TMEM252 CAP2 FABP5 CRABP2 GPX3 INPP4B PCDHGB5 DNASE2B RGS2 GRIA3 SRPK3 COL27A1 MBOAT1 AKAP3 FFAR2 CCDC33 A1CF
LCK TEX15 NCAM2 CRYBA2 JHY OLFML2B FREM2 SLC26A2 KCNH1 BACH2 MKI67 GRM4 NEB PRRT1 DUSP6 TSPAN1 CKAP2 MAP3K19 SPP1 PZP SOD3 ADGB PPARGC1A SLC12A1 RASL10B
KCNH6 ABCC9

Set: GSE84759 Isl1-KO Mm BetaCells
Study: GSE84759
